Organism: Homo sapiens
Source: Enrichr library LINCS L1000 Chem Pert
Set type: genes differentially expressed after treatment with a drug or compound
Resource: https://clue.io/

Up-regulated or higher (91):
ADH5 AFF1 ANK1 APAF1 ARHGAP19 ARHGEF16 ARIH1 ARSD ASAP2 AVEN B9D2 BBIP1 CCHCR1 CCND2 CD44 CDC40 CEP104 CLCNKB CLPTM1 COL4A3 CORO1A DICER1 DMAC2 DMWD DTX2
ELOC EPOR GABBR2 GJB3 GNAT1 GPC1 GPLD1 HSP90B1 HSPH1 HUNK HUS1 IBTK IER3IP1 IFI44L IGF2R IGFALS IGHM IL16 IL22RA1 IL27RA IRF7 IRS4 ITGB4 ITGB5 ITGBL1
IVNS1ABP KCNMA1 KDM4A KDM6A KIF18B LOC145678 LOXL2 MAB21L1 MARF1 MARS1 MPP3 NALF1 NASP NFE2L1 NOX4 NPEPL1 NPHP4 NR0B1 NR0B2 NREP ODR4 P4HA2 PAX8 PHGDH PLXNB2
PPFIBP2 PPIA PRPF4 PRPSAP2 PTK2B PTMA RGS9 SLC14A2 TAX1BP1 TCF12 TM4SF1 TM9SF1 UTP14A WSB1 ZNF10 ZNF329

Down-regulated or lower (116):
DDX3X, CALCOCO1, YKT6, ZSCAN12, PAK6, BMS1, ATXN7L1, ABHD3, DCN, ZNF839, FBP2, CD63, CACNA1I, MAPKAPK2, EXOC3, PSME2, RAB11FIP2, HOXD11, ADM, DNAJB1, HEG1, ASF1B, CD8B, PSMC6, ARL4C,
PLSCR3, ARHGEF15, DPF2, NGRN, CUL4A, CDC25B, LINC00652, DPYD, ARPC2, POLR1HASP, IQGAP1, NALF2, HMG20B, AMACR, CHML, CCND3, DDX46, CREBBP, CRYZ, PTK2B, ENSA, ZNF93, ADGRB3, CRB1, GPER1,
DNAJC4, ACAP1, DDR2, ATF6, ZNF862, BHLHE40, GNG11, GATA2, STAT3, CEBPE, DHRS2, AMDHD2, COL9A2, DCAF8, ZPBP, GLI2, RAB21, CASP3, EBP, FKBP4, SPATA6, USP14, SMNDC1, GATA3, CUL4B,
ABCC8, CNDP2, B4GALT1, ZSCAN16, DNM1, BRD4, ZYX, NOSIP, ZNHIT2, OXA1L, JMJD6, EIF4A1, ARHGAP25, C8A, VAV3, KIF14, COPB2, PUM2, TLE6, HHEX, PPIL2, CD209, GTF3A, PSMD2, ACHE,
DTNA, KXD1, DNAJC12, DAXX, CCNC, FAM222B, CDKN2A, FPGS, CENPS, EVX1, RAI14, FAM184A, BUB1, GPAA1, COL8A1, ABLIM1

Gene list: CPC006 LOVO 6H-curcumin-48.0
